Blockade Frizzled7 Intestinal Organoids GSE94159 1
Mus musculus, Enrichr library RNAseq Automatic GEO Signatures Mouse

Study: GSE94159
Set type: genes differentially expressed between conditions of a GEO RNA-seq study

Up-regulated or higher (250):
0610009L18Rik, 1110065P20Rik, 2310034G01Rik, 2410004B18Rik, 2610528J11Rik, 4930431P19Rik, 4930526A20Rik, 9430038I01Rik, Acot2, Adh6a, Afp, Agmat, AI467606, Ak6, Akr1b7, Akr1b8, Alkbh3, Ap1s1, Apoa4, Apoc2, Apold1, Por, Arl14ep, Arpc3, Atf4,
Atg4d, Atp6v0d1, AW822252, B430218F22Rik, BC024139, BC031181, Bcl7b, Borcs6, CAAA01147332.1, Caml, Capzb, Cbr3, Ccdc85b, Cdx1, Ceacam18, Cebpa, Cebpb, Ces2c, Chchd10, Chmp4b, Ciao2b, Clec11a, Commd5, Coprs, Cox11,
Creb3, Creb3l3, Cst6, Ctla2a, Cyb5r2, Cyp2d10, Cyth2, Ddit3, Dlgap1, Dnajb3, Dok2, Gpt, Eif2s2, Endog, Epn3, Epop, Erdr1x, Esd, Fabp1, Fam221a, Fam241b, Fam3d, Fbxo6, Fcgrt, Fdx1,
Fth1, Ftl1, Gabarapl2, Gadd45a, Gapdh-ps16, Gja5, Gm10273, GM10418, Gm11760, Gm11960, Gm13160, Gm13341, Gm13413, Gm13623, Gm13835, Gm13981, Gm14046, Gm15427, Gm15531, Gm15877, Gm17214, Gm2810, Gm29610, Gm3052, Gm3336,
Gm45140, Gm5619, Gm5869, Gm5921, Gm6285, Gm6433, Gm6621, Gm7299, Gm7964, Gm9320, Gm9493, Gpat3, Gpatch11, Gpatch3, Gpr137b, Gsta2, Gstp2, H2-Q6, H2ac13, H2aj, Hmgcs2, Hnrnpa0, Hsd17b13, Ier5, Ifi35,
Ifitm1, Ifngr2, Il17rc, Insl6, Ip6k2, Irf1, Jund, Kcnj11, Krt10, Ldhd, Lekr1, Lgals9, Maf, Mid1ip1, Mief2, Mocs3, Moxd1, Mplkip, Ms4a15, Mt1, Mt2, Mtif3, Mtres1, Mtus2, Ndrg1,
Neurl3, Ngdn, Nkiras1, Nol3, Nqo1, Nrbp1, Otp, Otud1, Pcsk1n, Pgp, Pias4, Pla2g12a, Pla2g12b, Pla2g4b, Plac8, Plcxd1, Plscr3, Pmvk, Polr2i, Prap1, Prr13, Prrt3, Psca, Psmc1, Psmd4,
Psmd9, Ptk6, Rbp1, Reg3a, Reg3g, Relb, Rer1, Rfxap, Rheb, Rhoc, Rnaset2a, Rnf113a2, Sag, RP23-108H19.3, RP23-220F20.2, RP24-545I11.1, Rpl12-ps1, Rpl13, Rpl13a-ps1, Rpl36a-ps3, Rps19-ps3, Rras, Rrp36, Cabp1, Sac3d1,
Sap30l, Scand1, Selenos, Slc24a5, Slc25a20, Slc26a11, Slc27a4, Snhg11, Sod3, Spata6l, Spink1, Spint2, Sra1, Star, Syce3, Syt5, Tapbpl, Tbcb, Me1, Thap4, Tigd3, Tmem120a, Tmem238, Tmem42, Tomm20,
Trdmt1, Trex2, Triap1, Trim12a, Trip10, Trir, Tspan18, Ttc36, Ugt1a9, Unc13d, Usp17la, Vamp2, Vapa, Vcf1, Vhl, Vldlr, Vstm2l, Washc1, Xbp1, Zcrb1, Zfp1003, Zfp607b, Zfp622, Zfp771, Zfp78

Down-regulated or lower (250):
1700003E16Rik, 1700028J19Rik, 2510009E07Rik, 2610021A01Rik, 4933430I17Rik, 5730507C01Rik, 9930111J21Rik2, Adam15, Adcy7, Ak1, Alms1, Amer1, Ap5m1, Arhgap10, Arhgef10, Arhgef17, Arsb, Asap3, Atad2, Atp8b2, Bace1, Bbx, BC021891, BC023829, Bcl2l13,
Bhlhb9, Bmi1, Ccdc149, Cfap184, Chek1, Clspn, Cntf, Col20a1, Commd10, Cracr2a, Crbn, Cse1l, Ctdsp2-ps, Ctif, Dact3, Dcbld2, Ddias, Dennd5a, Dhx9, Dnase1l2, Dsel, Dstyk, Dzip1, Eda2r, Epb41l4a,
Ercc6l, Etaa1, Fam120b, Fam184b, Fam53c, Fbxo10, Fermt2, Fgf1, Filip1l, Fkbp9, Fmn1, Frmd4a, Fto, Fzd7, Gask1b, Gatm, Gcc2, Gen1, Ghr, Gk5, Glcci1, Gm10163, Gm10356, Gm10709, Gm12844,
Gm12879, Gm13285, Gm14117, Gm14288, Gm14322, Gm20422, Gm20474, Gm20479, Gm20716, Gm20775, Gm20939, Gm2237, Gm29394, Gm3200, Gm37102, Gm37515, Gm42718, Gm6139, Gm7332, Gm7803, Gm7935, Gm9755, Golm2, Gp1ba, Gpx7,
Grm4, Hspg2, Ifit2, Igf2bp3, Ino80d, Jam2, Josd1-ps, Kank2, Kbtbd7, Elk1, Kctd1, Kdm5d, Kirrel1, Ltbp4, Ly75, Maged2, Magi2, Mamdc4, Mbnl3, Mcc, Mdga2, Megf6, Mesp2, Mmp16, Mphosph9,
Mpp2, Msn, Mtcl2, Mtor, Mx1, Myb, Myh10, Myof, N4bp1, Nbea, Nckap5l, Nedd1, Nek1, Nfix, Notch3, Nphp3, Npnt, Nrep, Nrp1, Nsd2, Nt5dc2, Nup205, P3h4, Pakap, Pam,
Papola, Pard6g, Pcdhga7, Pcdhgb2, Pcdhgb6, Pde4d, Pdik1l, Peg3, Phf20, Phldb1, Pik3cg, Pik3ip1, Pik3r4, Pkdrej, Plekhg1, Plxna3, Podn, Pogz, Prex1, Prkacb, Prox1, Prps2, Ptpn14, Ptprd, Ptprm,
Pwwp2a, Rai2, Rbpms2, Rcan2, Repin1, Rfx6, Rnf150, Rpl19-ps11, Rps6ka6, Sdc2, Sema3a, Sema5a, Sh2d6, Sh3pxd2a, Slc25a16, Slc7a2, Smo, Smpd4, Sox12, Srgap2, Ssbp2, Stag1, Stag2, Stxbp4, Taf9,
Tbck, Tcaf1, Tet1, Thsd7a, Timp3, Tmem170b, Tmem64, Tmsb15b2, Tmx4, Tnfrsf11a, Tnfrsf19, Topbp1, Tpt1-ps5, Ttf2, Ttll5, Ubqln2, Ubxn11, Vangl2, Vash2, Vcp-rs, Vgll4, Vps50, Vti1a, Wdhd1, Wdr35,
Wdr7, Wnk4, Wwc2, Xpr1, Zbtb33, Zc4h2, Zdhhc8, Zfp111, Zfp292, Zfp346, Zfp369, Zfp39, Zfp442, Zfp458, Zfp462, Zfp52, Zfp558, Zfp619, Zfp62, Zfp677, Zfp820, Zfp971, Zfp975, Zfp976, Zmym4
